# Fraxetin

Organism: Homo sapiens
Source: Enrichr library LINCS L1000 Chem Pert Consensus Sigs
Set type: genes differentially expressed after treatment with a drug or compound
Resource: https://maayanlab.cloud/sigcom-lincs/#/Download

Up-regulated or higher (249):
MME, PI3, NT5E, PAH, ACOT7, MAGEA3, NCK2, MUC5AC, ECHDC3, NAT1, NRIP1, HSD11B2, HNRNPL, DPYSL2, MT1HL1, AGTR1, SLC12A2, ALDH6A1, DHRS1, CNN3, CTBP2, AMOTL2, PUF60, COG2, PCLO,
PXMP2, MCM10, DPT, MT1G, BDH2, PMM2, DACT1, COL14A1, CXCL12, AP1S1, MTHFD1, SERPINE2, UGT2B28, MYL2, HPGD, PCK1, RABEP2, IMPA2, EGR3, MRTFB, MYL6B, NRP1, TFF3, LYRM4, SHQ1,
NPR3, SMAGP, C9, EXT2, AIP, VEZF1, CEP57, PRSS3, MCM6, CHMP4A, CEACAM5, ADH1B, ALDH1A3, BIN1, ASF1B, MRPL11, GSPT2, JADE1, B4GALT6, TPBG, CIAPIN1, CHST15, EIF4G1, TNNT1, CANT1,
DNAJA3, IGFBP5, MYO1B, GC, CBX1, HEPH, SFRP1, ALDOB, BST2, CSRP2, GSTM3, CFI, ZNF672, AKAP1, GINS2, WSB1, GLI2, NBEA, SOX4, CRIP2, MAGEA6, HAL, ENPP2, AKR7A2, AKR7A3,
DUOX2, ZMIZ1, RGS13, FABP1, ASB13, DIO1, CHEK2, CENPX, TFF1, CRYBG1, UGT2B15, LIF, TST, SLC25A15, MT1X, AZGP1, ZCCHC24, FLG, ACOX2, F2RL1, ZC3H13, SPINK1, PTX3, MYO5C, BIRC5,
CKM, ZBTB18, EFHC1, UGCG, DIP2C, PRR7, UBR7, GEM, PPP2R5E, MLPH, ID4, LGALS4, VEGFC, POLR2K, PENK, HYAL1, PAX5, CD200, KLHL9, ITGBL1, NOTCH2, SORBS2, GSTP1, ATP5MC1, NME1,
GATA6, ALB, F12, DLC1, HAS1, ARG1, FHL1, PPP1R7, PFKM, CA12, CAP2, PPL, SPRY2, ABAT, DDAH2, GSTA1, MT1H, HAT1, PDE2A, TCN1, HIBCH, SEMA3C, PYGB, MGMT, IL33,
TMC5, MT1F, TFF2, VDR, DACH1, SLIT2, ADAMTS5, SERPINB6, COG4, FERMT2, WNT5A, FBP1, ADGRL2, LEPR, C7, FBN1, FSD1, TMEM50B, PDGFRA, EPHA3, MYOF, DCXR, PLEKHA5, CDH16, DCBLD2,
COG7, ANK2, DCTPP1, XPNPEP2, AREG, SOX9, KCTD12, ADH5, GOLT1B, PEX2, CIAO3, MYRF, ECI2, SULT1C2, ITIH5, ADD3, RGS4, BPHL, MPHOSPH8, RIPOR2, ADCY9, GALNT10, SPDEF, COA3, PSMC3,
CRP, EFNB2, CDH17, DLST, B4GAT1, BICC1, MT1E, TMEM106C, SDC4, SETBP1, HOMER1, ICAM3, KCNN4, CD58, SERPINA5, SCNN1A, HAUS7, CYP2C18, PJA1, PLCB1, SLC16A7, CCL21, PKIA, DPEP1

Down-regulated or lower (247):
CLU, C1QA, UGDH, RARRES1, PRPF4, SWAP70, NCK1, UCHL1, TMC6, PNMA8A, PSMD5, FADS2, HMOX1, S100A11, ADM, NAP1L2, SEC61B, LAPTM5, EPHX1, DLK1, HLA-A, PSAT1, SC5D, SLC31A2, TRIM36,
TRIB3, QPCT, HERPUD1, KDM5D, CD163, MICAL2, BEX4, EGLN3, KIF1A, AMPD3, CXCL10, ACTB, HOPX, HECA, SQSTM1, EPB41L3, ARPC3, ADGRG2, FCER1G, PNRC1, TMEM255A, TXN, RNASE6, RNF167, PLK2,
EIF1AY, BTG1, IFRD1, PPP1R15A, EPCAM, TKT, RNF19B, CYP1A1, YWHAH, LAMP2, EDEM1, TM9SF3, LCP1, PIP, RNF103, SLC1A3, RAB4A, VSIG4, SERINC1, ANGPT2, COCH, SDCBP, HGSNAT, PRNP, ARHGDIB,
SAMSN1, ABITRAM, IDO1, COL11A1, TXNRD1, C1QB, ERMP1, COL4A5, SLC7A11, ATP6V1G1, TCEAL9, SLPI, CTSH, ATP8B4, COL18A1, HOMER3, PEG3, OXA1L, PTP4A1, RPS4Y1, FOXF2, GABARAPL1, MCOLN1, HLA-B, LCK,
KYNU, CD14, DDIT3, HOXD1, HSPA1A, A2M, PRUNE2, MPZL2, WIPI1, SLC7A5, HTATIP2, CCNB2, UCP2, NCKAP1L, FCGR2A, FASN, LYN, HLA-DQA1, BASP1, GMFG, VWF, ESRP1, ABLIM1, RGCC, CYP51A1,
KRT19, CD177, HCLS1, NEU1, SPATS2L, MTERF3, STK26, CP, COLEC12, SQLE, MMP7, ISCU, LXN, GADD45A, FOXC1, SERPINF1, TYROBP, CITED2, EFNA1, MERTK, COL15A1, TGFB1, GNAQ, DUSP5, EIF5,
OLR1, PAIP1, PERP, FTH1, ISCA1, NUPR1, NEFH, CD53, SLC3A2, ITGB2, MAP7, NKX2-2, FADS1, ALDH2, ADA2, CST1, ETS2, OLFM1, APOBEC3B, HMGCS1, IRS2, NPTX2, SARAF, CBS, KLRK1,
SCG2, GNAS, ME1, CACNB2, CLEC2B, ANXA1, LYZ, CASP7, KRT7, ATF4, PIEZO1, TENM1, PDE4D, UBB, HS3ST2, CD55, TMEM158, SERPINI1, JAKMIP2, EIF1B, SNX10, ASPN, SPOCK2, SLC34A2, JAK1,
GLRX, LTF, DHRS2, SPARCL1, FBN2, SCD, ASNS, CORO1A, XPOT, SAT1, DEGS1, TNFAIP2, TPP1, MMP10, SIK1, INAVA, ST6GALNAC5, NAP1L1, AQP3, RNASET2, MSMO1, MMP11, DDIT4, CD99, SERINC5,
C3, ITM2A, CALML5, ALOX5, FNBP1, TRIM29, NAMPT, FILIP1L, BTG2, IGF2BP3, CSF1R, CYBA, FABP7, GAL, C3AR1, BIN2, DNAJB9, PDZD2, SELENOP, MEIS1, IFNGR1, BHLHE41
